Organism: Homo sapiens
Source: Enrichr library LINCS L1000 Chem Pert
Set type: genes differentially expressed after treatment with a drug or compound
Resource: https://clue.io/

Up-regulated or higher (62):
SWAP70 CENPF RPL37A SCGB2A1 TOP2A CFH NDNF CES1 NRGN GOLGA8A OLFM1 ERAP2 KDM3A HOOK2 ENC1 NOTCH2NLA CHEK2 STEAP3 UGT2B28 CXCL12 STX1A PLCB4 C7 AZGP1 NEAT1
GNG11 DUSP1 FRZB GRB7 LARS1 GALC OPN3 CRISP3 LAMP5 TBC1D31 TSC22D3 NEBL PIP ABHD4 KHDC4 WSB1 HMGB2 RSRP1 LXN LIMCH1 RGS4 BEX1 EPHA3 CDKN1B KIF20A
MYH11 H2BC8 ENPP2 RAC2 CENPE HNRNPA1 UCHL1 HNRNPH1 H2AC6 AUTS2 SLPI RGS5

Down-regulated or lower (52):
CCND1 IGFBP2 LAPTM4B ADAMTS5 COMP ACTN1 MXRA5 CRABP2 RARRES2 MSMO1 SFN THBS2 IFITM3 COL11A1 CAPZB COLEC12 ASPN RUNX1 NXN XIST COL8A2 EGR2 DSTN TAX1BP3 ALDH3A2
MXRA7 REG3A NIBAN1 COL1A1 CFB SCD ADO IGHM SPON2 KRT8 EIF5A MTSS1 REG1A EMP2 TRIB3 MMP11 KRT23 ITGAM PYCARD NID1 SDC2 CHST15 RAB38 YTHDF1 SCUBE2
PTPRE SOWAHC

Gene set: LJP005 SKBR3 3H-torin-2-3.33
